Organism: Homo sapiens
Source: Harmonizome dataset LINCS L1000 CMAP Chemical Perturbation Consensus Signatures
Set type: small molecule perturbation
Association: gene-small molecule associations by differential expression of gene following small molecule perturbation
Measurement: gene expression by L1000 assay

Increased expression (4):
- HBZ (hemoglobin subunit zeta)
- PQBP1 (polyglutamine binding protein 1)
- KCNMB3 (potassium calcium-activated channel subfamily M regulatory beta subunit 3)
- TIMP1 (TIMP metallopeptidase inhibitor 1)

Decreased expression (5):
- RNF167 (ring finger protein 167)
- PTPN13 (protein tyrosine phosphatase non-receptor type 13)
- ABCC9 (ATP binding cassette subfamily C member 9)
- APBB2 (amyloid beta precursor protein binding family B member 2)
- UBE2G1 (ubiquitin conjugating enzyme E2 G1)

Gene list: BRD-K20009726
